CLP1
Homo sapiens, Harmonizome dataset CM4AI KOLF21J CRISPRi Gene Perturbation Atlas

cleavage and polyadenylation factor I subunit 1. This gene encodes a member of the Clp1 family. The encoded protein is a multifunctional kinase which is a component of the tRNA splicing endonuclease complex and a component of the pre-mRNA cleavage complex II. This protein is implicated in tRNA, mRNA, and siRNA maturation. Mutations in this gene are associated with pontocerebellar hypoplasia type 10 (PCH10). Alternatively splice transcript variants encoding different isoforms have been found for this gene. [provided by RefSeq, Sep 2014] (NCBI Entrez Gene Database, 10978)

Set type: gene perturbation
Association: gene-gene perturbation associations by differential expression of gene A following perturbation of gene B
Measurement: gene expression by RNA-seq

Increased expression (213):
POMC, SPINK4, UGT1A8, DCAF4L2, TNNI2, SH2D6, CDKN2B, LYVE1, NPSR1, TNFSF13, SIGLECL1, ZNF492, FPR1, ACR, P2RY4, NTRK1, SRL, SIX2, CFAP74, SELPLG, CHRND, LIM2, C11orf87, OTUD6A, JCHAIN,
MYL4, TPRX1, GPT, TPH1, CD3E, ISLR2, DBH, ASCL2, SETSIP, GNRHR, ADGB, GADL1, UBA7, MOGAT3, KCNE4, CRX, OCSTAMP, F2, SPINK14, MROH2A, SPATA31H1, H2BC3, ALKAL1, CCDC198, ALPG,
DDC, OTOF, PLN, OR2T8, FMO2, CHCT1, TMEM238L, THSD8, TBC1D3I, WASL-DT, LINC02268, CPNE8-AS1, H4C15, C20orf204, H4C14, RHEX, SMLR1, APOBEC3H, ADRB1, GZMM, GDF10, SIM2, NPIPB9, CXCL14, CYP3A4,
TMCO2, TSGA10IP, IRF8, PRR18, PIWIL1, BDKRB2, DYNLRB2, CSAG2, LRRN4CL, TAS1R3, TIMD4, CELA2A, CDSN, NPFF, CCDC17, CHRDL2, PLGLB1, GPHRA, EFCAB9, RETNLB, CXCR5, PRM1, GOLGA6A, HKDC1, MAB21L1,
KCNA6, EREG, FNDC8, SUN3, FIGLA, CST5, FCN3, CNBD1, TTBK1, PCDHGB4, PCDHGB1, PCDHGA4, NUPR1, WNT10A, ETV3L, C10orf105, LRRN4, NPY2R, ZPBP, BHLHA15, GOLGA8R, OTP, POU4F1, ANKRD55, TEKT2,
ZCCHC12, P2RX1, PLA1A, C20orf144, FAM135B, ZC3H11D, UTS2R, ITGAL, TMPRSS12, APOL3, AQP1, ANGPTL6, ANKRD2, ABCD2, IL10RA, A1CF, FCAR, THEM5, ZPLD1, SLX1A, PCDHGB3, TFDP3, AMER2, POTED, TCN1,
CDCP2, GPRC5A, HHIPL2, LST1, PIK3C2G, CARNS1, ALDH1A1, NRSN1, MMP20, STMN3, METRN, CHORDC1, CCDC181, SLC25A23, BBX, PFKFB3, ADPRHL1, PRTN3, GPR68, MSH2, RBM20, TAF6, TRMT10A, HECW1, RAD18,
ACYP2, CORIN, MTLN, YWHAB, DIPK1A, RPS6KC1, ZNF682, FAM124A, EIF2A, NUDT4, TRAF3, SULT1C4, IFT70A, OR2A7, NPIPA5, CALR3, INPP5B, HDAC10, ARHGAP44, CAT, DCAF10, TAB3, MAT2A, RUNX2, ZNF487,
THEM4, FRA10AC1, NKIRAS1, PLA2G4C, SYNE1, CLDN4, OAZ2, AGO2, WWC2, NDEL1, MEI4, SCRN1, FAM114A1

Decreased expression (127):
- TNS1-AS1 (TNS1 antisense RNA 1)
- ZNF582 (zinc finger protein 582)
- COL9A2 (collagen type IX alpha 2 chain)
- MORC4 (MORC family CW-type zinc finger 4)
- LMO2 (LIM domain only 2)
- SPEN (spen family transcriptional repressor)
- RDH16 (retinol dehydrogenase 16)
- C1orf159 (chromosome 1 open reading frame 159)
- KLF5 (KLF transcription factor 5)
- STX3 (syntaxin 3)
- SFN (stratifin)
- FUT1 (fucosyltransferase 1 (H blood group))
- SLC25A12 (solute carrier family 25 member 12)
- DHFR2 (dihydrofolate reductase 2)
- LEKR1 (leucine, glutamate and lysine rich 1)
- CLDN1 (claudin 1)
- SHFL (shiftless antiviral inhibitor of ribosomal frameshifting)
- TTC7A (tetratricopeptide repeat domain 7A)
- MROH5 (maestro heat like repeat family member 5 (gene/pseudogene))
- CD70 (CD70 molecule)
- IRX4 (iroquois homeobox 4)
- IRX5 (iroquois homeobox 5)
- CD8B (CD8 subunit beta)
- GUCY1A1 (guanylate cyclase 1 soluble subunit alpha 1)
- PRSS22 (serine protease 22)
- BTBD19 (BTB domain containing 19)
- TLE6 (TLE family member 6, subcortical maternal complex member)
- COL19A1 (collagen type XIX alpha 1 chain)
- AKR1D1 (aldo-keto reductase family 1 member D1)
- C3orf80 (chromosome 3 open reading frame 80)
- RSPH14 (radial spoke head 14 homolog)
- UPB1 (beta-ureidopropionase 1)
- S100G (S100 calcium binding protein G)
- TGM1 (transglutaminase 1)
- STOML1 (stomatin like 1)
- RSPH6A (radial spoke head 6 homolog A)
- SPATA9 (spermatogenesis associated 9)
- GSTT2B (glutathione S-transferase theta 2B)
- KCNA7 (potassium voltage-gated channel subfamily A member 7)
- FSHR (follicle stimulating hormone receptor)
- LGALS12 (galectin 12)
- PLET1 (placenta expressed transcript 1)
- TBXA2R (thromboxane A2 receptor)
- GOLGA8H (golgin A8 family member H)
- ACSBG2 (acyl-CoA synthetase bubblegum family member 2)
- VSTM1 (V-set and transmembrane domain containing 1)
- ZC3H11C (zinc finger CCCH-type containing 11C)
- ARHGAP6 (Rho GTPase activating protein 6)
- FMN2 (formin 2)
- EXOC8 (exocyst complex component 8)
- GLB1 (galactosidase beta 1)
- SLC39A6 (solute carrier family 39 member 6)
- GABRG3 (gamma-aminobutyric acid type A receptor subunit gamma3)
- RBP2 (retinol binding protein 2)
- MLEC (malectin)
- HSD17B14 (hydroxysteroid 17-beta dehydrogenase 14)
- NPAS3 (neuronal PAS domain protein 3)
- CFTR (CF transmembrane conductance regulator)
- TSPYL2 (TSPY like 2)
- NARS1 (asparaginyl-tRNA synthetase 1)
- IVNS1ABP (influenza virus NS1A binding protein)
- FABP3 (fatty acid binding protein 3)
- CEP97 (centrosomal protein 97)
- CAMK2G (calcium/calmodulin dependent protein kinase II gamma)
- ABCC3 (ATP binding cassette subfamily C member 3)
- ZNF597 (zinc finger protein 597)
- STX19 (syntaxin 19)
- ANKRD7 (ankyrin repeat domain 7)
- UPK1A (uroplakin 1A)
- IL4I1 (interleukin 4 induced 1)
- PCGF3 (polycomb group ring finger 3)
- PPIC (peptidylprolyl isomerase C)
- SCUBE1 (signal peptide, CUB domain and EGF like domain containing 1)
- CSMD1 (CUB and Sushi multiple domains 1)
- AUTS2 (activator of transcription and developmental regulator AUTS2)
- OR2AG2 (olfactory receptor family 2 subfamily AG member 2)
- PROX1 (prospero homeobox 1)
- ZNG1C (Zn regulated GTPase metalloprotein activator 1C)
- ANKRD54 (ankyrin repeat domain 54)
- SBNO1 (strawberry notch homolog 1)
- TAF6L (TATA-box binding protein associated factor 6 like)
- PEX13 (peroxisomal biogenesis factor 13)
- DHX57 (DExH-box helicase 57)
- GSDMB (gasdermin B)
- XRCC3 (X-ray repair cross complementing 3)
- CLDN15 (claudin 15)
- PHIP (PHIP subunit of CUL4-Ring ligase complex)
- PCSK2 (proprotein convertase subtilisin/kexin type 2)
- DBNDD2 (dysbindin domain containing 2)
- ACP2 (acid phosphatase 2, lysosomal)
- SLC22A2 (solute carrier family 22 member 2)
- DIP2A (DIP2 acetate--CoA ligase A)
- LRRC8E (leucine rich repeat containing 8 VRAC subunit E)
- SULT1A3 (sulfotransferase family 1A member 3)
- TPBG (trophoblast glycoprotein)
- MALT1 (MALT1 paracaspase)
- ARMCX5 (armadillo repeat containing X-linked 5)
- DNAJC11 (DnaJ heat shock protein family (Hsp40) member C11)
- H6PD (hexose-6-phosphate dehydrogenase/glucose 1-dehydrogenase)
- MXRA5 (matrix remodeling associated 5)
- NCR3LG1 (natural killer cell cytotoxicity receptor 3 ligand 1)
- AOAH (acyloxyacyl hydrolase)
- PON3 (paraoxonase 3)
- HYI (hydroxypyruvate isomerase (putative))
- COMMD3 (COMM domain containing 3)
- DSC3 (desmocollin 3)
- RPS27L (ribosomal protein S27 like)
- RAMP2 (receptor activity modifying protein 2)
- PPFIA1 (PPFI scaffold protein A1)
- EIF2B4 (eukaryotic translation initiation factor 2B subunit delta)
- PPARA (peroxisome proliferator activated receptor alpha)
- PIANP (PILR alpha associated neural protein)
- MYORG (myogenesis regulating glycosidase)
- STAG2 (STAG2 cohesin complex component)
- MLF1 (myeloid leukemia factor 1)
- AP4B1 (adaptor related protein complex 4 subunit beta 1)
- CHPT1 (choline phosphotransferase 1)
- ZPR1 (ZPR1 zinc finger)
- IRF6 (interferon regulatory factor 6)
- MOB1B (MOB kinase activator 1B)
- SCHIP1 (schwannomin interacting protein 1)
- NDN (necdin, MAGE family member)
- GALNT11 (polypeptide N-acetylgalactosaminyltransferase 11)
- RAB14 (RAB14, member RAS oncogene family)
- OR2H2 (olfactory receptor family 2 subfamily H member 2)
- C19orf12 (chromosome 19 open reading frame 12)
- DGLUCY (D-glutamate cyclase)
